Organism: Homo sapiens
Source: Enrichr library RNAseq Automatic GEO Signatures Human
Set type: genes differentially expressed between conditions of a GEO RNA-seq study

Up-regulated or higher (250):
ABCC2 ABHD2 ABO AC010970.2 AC092881.1 AC093162.5 ACVR1B AFF1 AGFG1 AL135787.1 AMER1 AMH ANKRD13C ANKRD17 ANKRD30BL ANKRD40 AP005901.1 AP4E1 ARHGAP1 ARHGEF34P ASB13 ASB2 ASXL2 ATXN1L ATXN7L3
ATXN7L3B B3GNT5 BAZ2A BIRC6 BRICD5 BRWD3 CASP7 CC2D2B CCDC183 CCDC57 CCDC97 CD160 CELF1 CHD2 CHD8 CHIC1 CIC CLCN5 CLGN CLPX CPSF4 CSMD3 CSNK1G1 CTD-2583A14.10 DDX31
DENND4B DENND5A DICER1 DNAJC2 DNAL1 DNM2 DPP8 DYNLL2 EFCAB14 EFCAB5 EFNB1 EID3 EIF2B5 ENTPD7 EP300 EPHB1 ESRRG ETNK2 FAM168A FAM234B FBRS FOXF2 FRMPD4 FYB2 GALNT4
GLYR1 GSK3B GUCY1A2 HGF HIF1AN HIF3A HIPK2 HNRNPF HPX HS2ST1 HTT HYDIN2 INO80 ITGA5 JCAD JUN KDM4B KDM5C KDM6B KHNYN KLF10 KLHL28 KMT2B LA16C-431H6.6 LATS1
LGALS2 LMBR1L LRFN1 MAB21L3 MBD6 MED13L MED26 MIDEAS MLXIP MMP16 MOCS1 MRTFB MTMR9 MYRF N4BP1 NAA25 NBPF10 NBPF19 NBPF20 NEDD4 NFATC2 NOLC1 NPFFR1 NPIPB5 NR3C1
NRAS NUP58 OTUD4 P2RY11 PCDH9 PCDHGB7 PDE4DIP PEG10 PLAGL2 PLCXD3 PLPPR4 POU5F1B PP2D1 PPP1R3B PPP2R2B PRKCQ PRR22 PRRC2A PRRC2C PTCHD1 PTP4A1 PTPRU PWWP2A RAB27B RAP2B
RAP2C RARA RASA3 RB1 RCL1 RIPOR1 RNF111 RNF141 RNPS1 ROBO1 RP11-162P23.2 RP11-298I3.5 RP11-438J1.1 RP11-463D19.2 RP11-762I7.5 RP13-582O9.6 RP5-1021I20.4 RPS20P22 RREB1 RRM2B RRP1B RUNDC1 SCARF1 SECISBP2 SEMA4B
SFXN1 SH3PXD2B SLAIN2 SLC16A10 SLC1A3 SLC35A4 SLC38A7 SLC39A10 SLC5A6 SLC9A1 SLC9A5 SLC9A8 SLF2 SLIT2 SMCR8 SMG7 SPATA2 SPATA31G1 SPEN SPTBN5 SRD5A1 STRADB STRN STX16-NPEPL1 TADA2B
TATDN2P2 TBC1D13 TBCCD1 TEX101 TEX22 TG TGFBR2 TLN2 TMED7-TICAM2 TMEM140 TMEM26 TMEM38A TNIK TNRC6A TOB2 TOX2 TRABD2A TRIM58 TSC2 TSC22D2 TTYH1 UBN1 UBR5 UGT1A1 UHMK1
USP24 USP36 VPS54 WDR82 XPO4 XXYLT1 YY1 ZBTB34 ZBTB45P1 ZC3H3 ZDHHC5 ZFHX3 ZFP41 ZFYVE26 ZMIZ1 ZNF142 ZNF408 ZNF454 ZNF460 ZNF473 ZNF532 ZNF629 ZNF768 ZNF776 ZZEF1

Down-regulated or lower (250):
ABHD10, ACE, AGK, AIDA, AKIP1, AMZ2, ANKRD65, AP1B1, APLP1, ARHGDIA, ARL2, ARL2BP, ARL6IP5, ASAH1, ASS1, ATL3, ATP5MG, ATP6V0E2, B3GNT8, BAG4, BLVRB, BNIP1, C18orf32, C19orf12, C21orf140,
CAMLG, CCDC167, CCDC32, CCNY, CCZ1, CCZ1B, CDC14B, CDC26, CDC5L, CENPS, CEP19, CHMP2B, CIB2, CLNS1A, CLPP, COA8, CSDE1, CTD-2369P2.12, CTDSPL, CTNNAL1, CTSA, DBR1, DGKQ, DNAJA4, DNAJC10,
DNAJC6, DORIP1, DPH2, DPT, DRC9, E4F1, ECHS1, EEF1A1, EEF1A1P6, EEF1D, EIF4A2, EOGT, ESR1, ETV2, F3, FAHD2B, FAM229B, FEZ1, FIS1, FKBP8, FNDC10, GALK1, GALK2, GBA2, GCAT,
GJA3, GLRX, GNA11, GPR27, GRAMD1A, GTF2H5, GTF3A, H2AC25, HACL2, HAUS4, HECTD3, HHIPL1, HIBCH, HIKESHI, HIRA, HMG20B, HNRNPA1L3, HSF1, IARS2, IFT22, IGFBP6, IK, KATNA1, KLC1, KLHDC9,
KLHL18, LETMD1, LLPH, LRP11, LRRC47, LSM3, MAMSTR, MAP3K3, MAP6, MAPK3, METTL22, MIX23, MKNK2, MKS1, MLLT1, MNAT1, MOB3A, MPP1, MPST, MRPL45, MSRA, MTF1, MTLN, MYO15A, NAGK,
NHP2, NME2, NPAS1, NPY1R, NRROS, NUDCD2, NUPR1, ORMDL1, PAAF1, PCBD1, PDK1, PEX39, PFDN5, PFKL, PHACTR2, PIERCE1, PKIG, PKN1, PLA2G12A, PLA2G4B, PLBD1, PMPCB, PNPLA6, POLR3D, PPOX,
PPP6C, PROCR, PSME3IP1, QDPR, RAB8B, RANGRF, RCN2, RFNG, RNF215, RNF216P1, RNF220, RP11-15H20.8, RP11-34P13.15, RP11-468E2.1, RP11-49K24.6, RPA3, RPL13A, RPL14, RPL17-C18orf32, RPL22, RPL32P29, RPLP1, RPS10-NUDT3, RPS11, RPS20,
RPS21, RPS27A, RPS6KB2, SAMD8, SAT2, SCCPDH, SDSL, SEH1L, SETD3, SLC11A1, SLC16A4, SLC25A1, SLC25A24, SLC25A25, SLC29A1, SLC2A1, SMG9, SMIM11, SNAP47, SNHG28, SPAG8, SPCS2P4, SSBP3, STAMBPL1, STEEP1,
STIMATE, SYDE1, TADA3, TAF1D, TBCE, TCN2, TDG, TEF, TFRC, TGDS, THOC7, TICAM2, TIGD2, TIMM13, TMA16, TMEM138, TMEM98, TNFSF12, TPGS2, TRAPPC3, TTC1, TXNRD3, U2AF1, UAP1, UBE2L3,
UBE2L6, UBE2S, UFC1, UNC45A, UROD, USP12, UTP15, UXS1, VBP1, VN1R1, VPS51, WDR1, WDR31, WSB1, WSB2, YAP1, ZBTB18, ZC3H15, ZCRB1, ZFPL1, ZMAT2, ZNF222, ZNF277, ZNF410, ZNF883

Gene set: Impaired Glycosyltransferase Eogt Decidualizing GSE104721 1
Study: GSE104721
